Gene list: benzydamine-3169
Species: Homo sapiens
Database: Harmonizome dataset CMAP Signatures of Differentially Expressed Genes for Small Molecules
Set type: small molecule perturbation
Association: gene-small molecule associations by differential expression of gene following small molecule perturbation
Measurement: gene expression by microarray

Increased expression (100):
- DOCK4 (dedicator of cytokinesis 4)
- PCOLCE (procollagen C-endopeptidase enhancer)
- MMP3 (matrix metallopeptidase 3)
- FAM110D (family with sequence similarity 110 member D)
- GDF10 (growth differentiation factor 10)
- SYNC (syncoilin, intermediate filament protein)
- KCNAB2 (potassium voltage-gated channel subfamily A regulatory beta subunit 2)
- TEK (TEK receptor tyrosine kinase)
- CDC14A (cell division cycle 14A)
- XRCC4 (X-ray repair cross complementing 4)
- LIF (LIF interleukin 6 family cytokine)
- ZNF76 (zinc finger protein 76)
- WDR4 (WDR4 tRNA N7-guanosine methyltransferase non-catalytic subunit)
- ACVR1B (activin A receptor type 1B)
- PCSK6 (proprotein convertase subtilisin/kexin type 6)
- ATP1A3 (ATPase Na+/K+ transporting subunit alpha 3)
- CAMK2B (calcium/calmodulin dependent protein kinase II beta)
- CEP164 (centrosomal protein 164)
- POLR1F (RNA polymerase I subunit F)
- PLXNB2 (plexin B2)
- ZNF506 (zinc finger protein 506)
- SNTB2 (syntrophin beta 2)
- PECAM1 (platelet and endothelial cell adhesion molecule 1)
- TGFB2 (transforming growth factor beta 2)
- MAPK10 (mitogen-activated protein kinase 10)
- SMR3A (submaxillary gland androgen regulated protein 3A)
- TNK2 (tyrosine kinase non receptor 2)
- TBL1Y (transducin beta like 1 Y-linked)
- CALCR (calcitonin receptor)
- RGCC (regulator of cell cycle)
- FOXN3 (forkhead box N3)
- CFAP70 (cilia and flagella associated protein 70)
- SLC2A1 (solute carrier family 2 member 1)
- TMCC2 (transmembrane and coiled-coil domain family 2)
- COL6A2 (collagen type VI alpha 2 chain)
- RNF5 (ring finger protein 5)
- CXCR3 (C-X-C motif chemokine receptor 3)
- PLXNC1 (plexin C1)
- KMT2A (lysine methyltransferase 2A)
- STOML1 (stomatin like 1)
- H4C8 (H4 clustered histone 8)
- FSCN3 (fascin actin-bundling protein 3)
- EFNB3 (ephrin B3)
- HFE (homeostatic iron regulator)
- EXOC7 (exocyst complex component 7)
- MUC3B (mucin 3B, cell surface associated)
- RPL10 (ribosomal protein L10)
- TAT (tyrosine aminotransferase)
- ATN1 (atrophin 1)
- SPRED2 (sprouty related EVH1 domain containing 2)
- SPAG8 (sperm associated antigen 8)
- MUC5B (mucin 5B, oligomeric mucus/gel-forming)
- SLC66A3 (solute carrier family 66 member 3)
- NR0B2 (nuclear receptor subfamily 0 group B member 2)
- OSBPL3 (oxysterol binding protein like 3)
- BEGAIN (brain enriched guanylate kinase associated)
- TEP1 (telomerase associated protein 1)
- CHN2 (chimerin 2)
- THAP9 (THAP domain containing 9)
- ARPIN (actin related protein 2/3 complex inhibitor)
- ZNF45 (zinc finger protein 45)
- RBBP9 (RB binding protein 9, serine hydrolase)
- TAS2R10 (taste 2 receptor member 10)
- PPIL2 (peptidylprolyl isomerase like 2)
- ARHGDIG (Rho GDP dissociation inhibitor gamma)
- SELL (selectin L)
- HLA-DQB1 (major histocompatibility complex, class II, DQ beta 1)
- NOL10 (nucleolar protein 10)
- RBFOX1 (RNA binding fox-1 homolog 1)
- CR1 (complement C3b/C4b receptor 1 (Knops blood group))
- LEFTY1 (left-right determination factor 1)
- RND1 (Rho family GTPase 1)
- TRPM3 (transient receptor potential cation channel subfamily M member 3)
- CD40 (CD40 molecule)
- CPS1 (carbamoyl-phosphate synthase 1)
- B4GALT6 (beta-1,4-galactosyltransferase 6)
- OR7A17 (olfactory receptor family 7 subfamily A member 17)
- TBX21 (T-box transcription factor 21)
- DYNC2H1 (dynein cytoplasmic 2 heavy chain 1)
- ZNF197 (zinc finger protein 197)
- PCDHB12 (protocadherin beta 12)
- CARD9 (caspase recruitment domain family member 9)
- COL10A1 (collagen type X alpha 1 chain)
- HNF4A (hepatocyte nuclear factor 4 alpha)
- TDRKH (tudor and KH domain containing)
- NEDD4L (NEDD4 like E3 ubiquitin protein ligase)
- UGT8 (UDP glycosyltransferase 8)
- JAK2 (Janus kinase 2)
- CD47 (CD47 molecule)
- KIF17 (kinesin family member 17)
- ACRV1 (acrosomal vesicle protein 1)
- FUT7 (fucosyltransferase 7)
- MUC5AC (mucin 5AC, oligomeric mucus/gel-forming)
- VDAC3 (voltage dependent anion channel 3)
- ZNF345 (zinc finger protein 345)
- CDK18 (cyclin dependent kinase 18)
- TPP1 (tripeptidyl peptidase 1)
- PRKAA2 (protein kinase AMP-activated catalytic subunit alpha 2)
- MAP4K2 (mitogen-activated protein kinase kinase kinase kinase 2)
- ROBO3 (roundabout guidance receptor 3)

Decreased expression (100):
- ARMC7 (armadillo repeat containing 7)
- SRD5A3 (steroid 5 alpha-reductase 3)
- MPO (myeloperoxidase)
- KCTD20 (potassium channel tetramerization domain containing 20)
- TOLLIP (toll interacting protein)
- SLC67A1-AS (SLC67A1 antisense RNA)
- SLC68A1 (solute carrier family 68 member 1)
- PMP22 (peripheral myelin protein 22)
- ZNF442 (zinc finger protein 442)
- TCP10L3 (t-complex 10 like 3 (pseudogene))
- LRRC37A3 (leucine rich repeat containing 37 member A3)
- PLXNA3 (plexin A3)
- OTUB2 (OTU deubiquitinase, ubiquitin aldehyde binding 2)
- ADGRE5 (adhesion G protein-coupled receptor E5)
- DSCAM (DS cell adhesion molecule)
- LMO2 (LIM domain only 2)
- ZMAT5 (zinc finger matrin-type 5)
- H2AC8 (H2A clustered histone 8)
- SIRT6 (sirtuin 6)
- LDHB (lactate dehydrogenase B)
- RPRD2 (regulation of nuclear pre-mRNA domain containing 2)
- PRRG2 (proline rich and Gla domain 2)
- KRT83 (keratin 83)
- ADAM15 (ADAM metallopeptidase domain 15)
- AKAP12 (A-kinase anchoring protein 12)
- SOX12 (SRY-box transcription factor 12)
- SPINK4 (serine peptidase inhibitor Kazal type 4)
- ZNF324 (zinc finger protein 324)
- SPSB1 (splA/ryanodine receptor domain and SOCS box containing 1)
- IFT22 (intraflagellar transport 22)
- IL15RA (interleukin 15 receptor subunit alpha)
- DCAF13 (DDB1 and CUL4 associated factor 13)
- NOCT (nocturnin)
- CAMKV (CaM kinase like vesicle associated)
- LYZ (lysozyme)
- MXD3 (MAX dimerization protein 3)
- NFKBIB (NFKB inhibitor beta)
- KCNN4 (potassium calcium-activated channel subfamily N member 4)
- ZNF701 (zinc finger protein 701)
- WDR25 (WD repeat domain 25)
- SRGN (serglycin)
- RFTN1 (raftlin, lipid raft linker 1)
- GNG7 (G protein subunit gamma 7)
- NHEJ1 (non-homologous end joining factor 1)
- CD53 (CD53 molecule)
- EAF2 (ELL associated factor 2)
- DDX43 (DEAD-box helicase 43)
- PCBP4 (poly(rC) binding protein 4)
- ZNF816 (zinc finger protein 816)
- PC (pyruvate carboxylase)
- VCPIP1 (valosin containing protein interacting protein 1)
- NPM3 (nucleophosmin/nucleoplasmin 3)
- PLEKHO2 (pleckstrin homology domain containing O2)
- FRS2 (fibroblast growth factor receptor substrate 2)
- CNNM1 (cyclin and CBS domain divalent metal cation transport mediator 1)
- ASAP1-IT1 (ASAP1 intronic transcript 1)
- MFAP2 (microfibril associated protein 2)
- GNL3LP1 (G protein nucleolar 3 like pseudogene 1)
- STX1A (syntaxin 1A)
- CAPN15 (calpain 15)
- STON1 (stonin 1)
- TIGD6 (tigger transposable element derived 6)
- RAC3 (Rac family small GTPase 3)
- SH2D4A (SH2 domain containing 4A)
- IL17RA (interleukin 17 receptor A)
- ZNF446 (zinc finger protein 446)
- STK16 (serine/threonine kinase 16)
- AFAP1 (actin filament associated protein 1)
- LGALS3BP (galectin 3 binding protein)
- JUNB (JunB proto-oncogene, AP-1 transcription factor subunit)
- GMPR (guanosine monophosphate reductase)
- CRY2 (cryptochrome circadian regulator 2)
- HNRNPA3P1 (heterogeneous nuclear ribonucleoprotein A3 pseudogene 1)
- EMSY (EMSY transcriptional repressor, BRCA2 interacting)
- OPA3 (outer mitochondrial membrane lipid metabolism regulator OPA3)
- SLC25A23 (solute carrier family 25 member 23)
- HLA-J (major histocompatibility complex, class I, J (pseudogene))
- RNF19A (ring finger protein 19A, RBR E3 ubiquitin protein ligase)
- CHAC1 (ChaC glutathione specific gamma-glutamylcyclotransferase 1)
- ACSF2 (acyl-CoA synthetase family member 2)
- SCUBE2 (signal peptide, CUB domain and EGF like domain containing 2)
- AFF4 (ALF transcription elongation factor 4)
- TOP6BL (TOP6B like initiator of meiotic double strand breaks)
- HOXC5 (homeobox C5)
- PRR4 (proline rich 4)
- FANCE (FA complementation group E)
- DEAF1 (DEAF1 transcription factor)
- TRPV1 (transient receptor potential cation channel subfamily V member 1)
- SERPINF1 (serpin family F member 1)
- LINC03124 (long independently transcribed non-coding RNA 3124)
- FLJ11710
- PCSK7 (proprotein convertase subtilisin/kexin type 7)
- CD82 (CD82 molecule)
- C14orf93 (chromosome 14 open reading frame 93)
- PGPEP1 (pyroglutamyl-peptidase I)
- B3GNT3 (UDP-GlcNAc:betaGal beta-1,3-N-acetylglucosaminyltransferase 3)
- GRB7 (growth factor receptor bound protein 7)
- ARHGDIB (Rho GDP dissociation inhibitor beta)
- KREMEN2 (kringle containing transmembrane protein 2)
- ZNF227 (zinc finger protein 227)
